BRD-A25736793_everolimus_HEPG2_24_h_1.11_um
Homo sapiens, Harmonizome dataset LINCS L1000 CMAP Signatures of Differentially Expressed Genes for Small Molecules

Set type: small molecule perturbation
Association: gene-small molecule associations by differential expression of gene following small molecule perturbation
Measurement: gene expression by L1000 assay

Increased expression (48):
IER3, MAP1B, IGFBP4, ALDOB, DMTF1, LGALS4, MAP4K4, PROM1, TFPI, AKAP12, CRABP1, MGLL, SERPINA1, COL1A1, AREG, GSTM3, MARCKSL1, SERPINB9, INHBB, RGS5, SOX9, FABP4, LY75, EDN1, KRT7,
ABHD2, SKAP2, TPM1, ITM2A, SERPINA3, ACTN1, TMSB15A, 1060P11.3, ITGB5, KRT18, TSC22D2, LRP10, F2RL1, PHLDA2, PLAAT3, EPHA2, SERPINE1, EEF1A2, FHL2, S100A6, TUBA1A, COL1A2, DUSP6

Decreased expression (33):
CHL1, ELANE, CEBPA, IGKV1-5, SPON1, S100A9, GTPBP4, S100A8, PHGDH, IGHM, HMOX1, ME1, MUC16, TFAP2A, IDI1, GCH1, LTF, ADI1, RETREG1, SLC39A6, CLU, CFB, TENT5C, GATA3, YME1L1,
ESR1, IGKV4-1, RAD51C, CSTA, SLPI, BEX1, TMEM100, HLA-DQA1
